# BRD-K15916496_Clotrimazole_PC3_24.0_h_10.0_um

Organism: Homo sapiens
Source: Harmonizome dataset LINCS L1000 CMAP Signatures of Differentially Expressed Genes for Small Molecules
Set type: small molecule perturbation
Association: gene-small molecule associations by differential expression of gene following small molecule perturbation
Measurement: gene expression by L1000 assay

Increased expression (41):
PTGER4 ASNS IL1B JCHAIN TRIB3 LY75 PCK2 THBS1 PRUNE2 PLCB4 PHGDH LXN AGTR1 SERPINE1 PXDN 1060P11.3 DDIT4 FBP1 RGS5 GREM1 MXRA7 PROM1 FHL1 SH3YL1 NRIP1
GNAS SHMT2 GATA3 LAMA3 H1-0 PPP1R16B CCL19 PAPSS2 NPY1R PLAT VEGFA SFRP1 NPR3 ASS1 TXNIP MAN1A1

Decreased expression (17):
H4C3, TSPAN8, MAFB, SFTPA2, SPINK1, RRP12, LGALS3BP, NR2F1, SFTPB, IL1R1, GPM6A, EIF5A, UBQLN2, DIO2, RGS2, AKR1B10, TNFSF10
